BA-65-YU05_0.01uM
Homo sapiens, Harmonizome dataset NIBR DRUG-seq U2OS MoA Box Gene Expression Profiles

Dose=0.01uM, 7-(tert-Butyl)-3-(2,5-difluorophenyl)-6-((1-methyl-1H-1,2,4-triazol-5-yl)methoxy)-[1,2,4]triazolo[4,3-b]pyridazine, GABA(A) BZ Site Receptor Antagonists;GABA(A) BZ Site Receptor Agonists targeting GABRA2, GABRA3 (Novartis, 9908880)

Link: https://pubchem.ncbi.nlm.nih.gov/compound/9908880
Set type: drug perturbation
Association: gene-drug perturbation associations by differential expression of gene following drug perturbation
Measurement: gene expression by RNA-seq

Increased expression (7):
APRT POLR2L MCM4 TRMT112 PPDPF PQBP1 GLS2
